Organism: Mus musculus
Source: Enrichr library Ligand Perturbations from GEO
Set type: genes differentially expressed after treatment with a ligand
Resource: http://www.ncbi.nlm.nih.gov/geo/

Up-regulated or higher (366):
Pnp Hsp90aa1 Uqcrq Arl2bp Pgam1 Cyc1 Calm1 Fkbp4 Selenof Slc25a39 Plp2 1810009A15Rik Dynll1 Cd63 Cystm1 Calu Fbl Gpx2 Jpt1 Nop10 Eif4a3 Sqle Ldha Ampd3 Alad
Krtcap2 Golm1 Gm11847 Muc1 Tmod3 Psmd1 Tmem14c Ca12 Mrpl52 Fkbp1a Tpm4 Reep5 Clptm1 Txnrd1 Ptp4a1 Slc60a1 Surf4 Rnaset2a Psma4 Suclg1 Fbln2 Gng5 Pcna Ap1s1 Micos10
Nomo1 Htra1 Padi1 Nhp2 Col6a1 Atp1b3 Alpl Gja1 Idi1 Ftl1-ps2 Sec61a1 Psmd13 Selenot Cldn7 Lcn2 Tuba1c Clu Sptssa Cox7a2 Cct4 Gorasp2 Psma6 S100a11 Lamc2 Cebpb
Mdh2 Arf1 Atp1a1 Fkbp11 Selenoh Sprr2i Cdc20 Smdt1 Eln Srsf2 Myadm Uqcr10 Gm10221 Ppp4c Phb2 Arhgdia Tubb3 Prmt1 Vmp1 Mcm2 Atp5po Hmgcs1 Timm23 Ltf Rbm3
Hspa9 Ssr2 Psmb6 Sec61g Erh Elob Jtb Sprr2j-ps Pgk1 Psma3 Myh14 Ppp1r14b Hif1a Gadd45g Ran Tmed10 Gabarap Ppm1g Ppp2r1a Gnb2 Manf Col4a1 Eif6 Cox5b Ccnb2
Raly Mad2l1 Rpn2 Ctsl Psat1 Ahcy H2az1 Sprr1a Serp1 Sfn Kpna2 Mir686 Psmd7 Gsr Srm Pno1 Uhrf1 Etf1 Elf3 Gsk3a Atf4 Cd164 Elavl1 Snrpd2 Psmb2
Mydgf Ramp3 Krt8 Gstp1 Pkm Mfge8 Sec13 Ndufa5 Inhbb Cstb Anxa1 Capza1 Hdlbp Srsf6 Pdia6 Vars1 Fam98a Hsd17b11 Cltc Bcat1 Tram1 Snai2 Trir Sprr2f Lrrc59
Psmb3 Larp1 Ybx1 Psmc2 Krt7 Tagln2 Anxa2 Lrg1 Capns1 Polr2l Ndufb2 Kdelr3 Gnai3 Cs Pdcd5 Arpc2 Txn1 Coa3 Crabp1 Adh1 Tmem97 Sprr2a1 Scd2 Gspt1 Sprr2g
Bzw2 C3 Znhit1 Spp1 Eif3c Rps6ka4 Rrbp1 Ccna2 Slc35b1 Fxyd3 Cox6a1 Ap2m1 Krt19 Bbln Gps1 Slc7a5 Anp32b Plac9 Tacstd2 Banf1 Cdk1 Hspd1 Clca1 Cd24a Mrps34
Cct7 Sar1a Ndufab1 Eif3g Aldh1a2 Gapdh Anxa6 Lmna Snu13 Arpc3 Atp6v0c Eif3d Clic1 Ranbp1 Lgals1 Socs2 Sprr2e Atp5f1a Hspa5 Gsto1 Hdgf Fdps Cops6 Hmgn2-ps1 Chchd3
H2ax Slc39a7 Eng Col5a1 U2af1 Perp Vasp Amd2 Aldoa Cavin3 Col6a3 Uqcrb Cks1b Tubb6 Dscaml1 Pigr Isyna1 Ifrd2 Dap Ssr3 Nutf2 Hnrnpd Psmb5 Rbbp7 Eno1b
Hint1 Sprr2b G6pdx Psmd6 Rgs3 Ndufa11 Ckb Serpinh1 Actr3 Hsp90b1 Tomm5 Padi2 Tmsb4x Gjb2 Ogn Cox17 Mrpl18 S100a6 Tuba1a Ywhag Cox7c Mogs Arf4 Anln Rnasek
Dbi Ndufb8 Ctps1 Dio2 Mtch2 Prdx1 Hspe1 Timm13 Tspo Trim28 Glipr2 Plk2 Actg2 Sec61b Prxl2a Snrpe U2af2 Hprt1 Wdr77 Hsd11b2 Col6a2 Mapk6 Ppia Ndufc1 Cdk2ap1
H2ac6 AI506816 Acta1 Wdr1 Psma2 Ppa1 Uqcrc1 Tubb5 Sprr1b Igf1 Sat1 Anxa3 Tpi1 Ostc Arln Plet1 Gas6 Gng12 Ndufb5 Ctsb Ugdh Ier3 Sdhb Tra2b Hnrnpa2b1
LOC67527 Mug3-ps Rab5if Tmsb10 Mrpl51 Crip1 Chchd10 Pcbp1 Ldlr Ly6a Cnn1 Ceacam1 Swi5 Cfl1 Ube2n Ca2

Down-regulated or lower (234):
Acaa2, Acta2, Aldh2, Angptl2, Apcdd1, Aplp2, Apoe, App, Aqp1, Atp2a3, B2m, BC094435, Bgn, Bpifb1, Bri3, Grcc10, C78339, Cachd1, Calb1, Cbx6, Ccl21a, Ccng2, Cd74, Cd93, Cd99,
Cdh5, Cdkn1c, Cldn5, Clic4, Clk1, Cnn3, Cog6, Col1a1, Col1a2, Col3a1, Cox6c, Cpe, Cpxm2, Cst3, Ctdsp2, Ctsd, Ctsf, Cyb5r3, Dcn, Dennd5a, Dnaaf10, Dock9, Dpt, Ech1, Eef1a1,
Eef2, Eid1, Eif4a2, Enpp2, Ergic3, Fbln1, Fmo1, Foxo3, Fryl, Fxyd1, Gabarapl1, Gas1, Rps18-ps6, Gm10845, Gm11353, GM19558, Rpl27a-ps4, Gm6570, Gnas, Gpc3, Grina, Gsn, Gstm1, Gtf2i, H1f10,
H19, H2az2, H3f3b, Hadh, Hdac5, Hdc, Hk1, Hoxa11, Hsp90ab1, Id2, Id3, Id4, Igf1r, Igfbp3, Impdh2, Islr, Itm2b, Itm2c, Kctd12, Lama2, Laptm4a, Lbp, Lsp1, Ltbp4, Ly6c1,
Ly6e, Maf1, Map1lc3b, Marcks, Marcksl1, Mbtps1, Mcam, Mdk, Mef2d, Mgp, Mmp14, Msx1, Mt1, Mt2, Mxd4, Myh11, Myl12b, Mylk, Ndp, Nedd4, Nfix, Npnt, Nrep, Nsa2, Numa1,
Oaz2, Papss1, Pcdhga10, Pdxk, Penk, Pgrmc1, Pkd2, Plac8, Plat, Pltp, Pnrc2, Postn, Prnp, Psap, Ptch1, Ptger4, Ptms, Ptov1, Pttg1ip, Rabac1, Rack1, Ramp1, Rarres2, Reck, Rere,
Rev3l, Rgs2, Rhob, Rin2, Rmnd5a, Rnf167, Rpl10, Rpl10a, Rpl13, Rpl19, Rpl21, Rpl23a, Rpl27a, Rpl28, Rpl3, Rpl34, Rpl37, Rpl41, Rpl5, Rpl6, Rpl7, Rpl8, Rplp0, Rplp1, Rps10,
Rps11, Rps15a, Rps16-ps2, Rps19, Rps2, Rps23, Rps24, Rps27a, Rps27rt, Rps28, Rps3, Rps3a1, Rps4x, Rps5, Rps6, Rps7, Rsrp1, Scarb1, Serinc3, Serping1, Sesn1, Sfrp2, Sgce, Sh3bgrl, Slc25a36,
Smad1, Smtn, Sod1, Sox17, Sparcl1, Spock2, Sppl3, Sptbn1, Sqstm1, Sun2, Svil, Tcf4, Tcn2, Tgfb1i1, Tgfbi, Timp3, Tle5, Tmed4, Tmem119, Tmem123, Tmem131, Tnxb, Tpt1, Tsc22d1, Txnip,
Ubb, Ubc, Wdr6, Wfdc2, Wls, Ypel3, Zbtb20, Zfp36l1, Zfp871

Set: 17beta-estradiol_mouse_uterus_GDS1058_ligand:35
Study: GDS1058
